# KIF4B

Organism: Homo sapiens
Source: Harmonizome dataset CM4AI KOLF21J CRISPRi Gene Perturbation Atlas
Set type: gene perturbation
Association: gene-gene perturbation associations by differential expression of gene A following perturbation of gene B
Measurement: gene expression by RNA-seq

kinesin family member 4B.  (NCBI Entrez Gene Database, 285643)

Increased expression (230):
POU4F1, CLUL1, GNG8, C9, CCDC158, HES4, SLC46A2, SLC52A1, AKAP14, PCDHA7, SCN10A, GRAP2, RAG1, KCNH3, ASAH2, LAMP5, RNF222, MMP20, CMPK2, GATA3, AMER2, ABCA10, SLC28A2, P2RX3, TNR,
IRX5, ATOH1, BFSP2, RASD1, TSPAN8, GATA6, B3GNT6, MS4A5, WNT8A, YY2, CELA1, CNTN6, UBE2U, HCRTR2, MYCT1, GPR22, SOAT2, SRPK3, SP5, HMX1, NFE2, GRM6, ELL3, CA1, IL23R,
OTOL1, CAMK1G, DDX53, ANGPTL8, OR6J1, IQCF1, SMARCD2, SLC22A9, SLC25A2, ASB4, ABCA4, TNFSF13, ASB12, LIPH, GOLGA7B, TMEM235, FAM180A, FGD2, UCN, TXLNB, SELPLG, TMPRSS11F, ZRANB3, LOC114841035, APOBEC3H,
GOLGA6L4, PCDHA8, PTGDR2, OAS2, IL5, NANOS2, TRIM15, ESX1, PGA3, GJB5, CLDN16, OR2AG1, SKOR2, SRGN, S100B, SMLR1, PGBDF, DPEP2, SLC45A2, MYH13, NDST4, ZNF662, MUC6, KCNC4, CHRFAM7A,
MKRN3, CAMK2A, CPA2, PSKH2, ALDH3B1, POU2AF1, PCDHGA3, WASL-DT, MAP3K19, FAM163A, CD8B2, TIGIT, PCDHGB4, BMX, SERPINB13, FATE1, S100A14, NANOGNB, DSC1, ISL1, CCL5, ADCY4, MEPE, CNR2, LMX1A,
CXorf58, ZNF831, PNMA6F, SRD5A2, GSC2, HMGB4, KLK7, TH, TPPP2, HTR1B, OSGEPL1, CDH17, DLX6, SLC6A20, GOLGA8R, CHRDL2, LRRC24, OR56B1, H2BC3, QSER1, GH1, MAEL, PRRX1, SUN3, CLCA4,
DUOXA1, IL17B, TMEM88, RTL9, SPATA46, TEX36, HTR4, C10orf90, MPIG6B, STMND1, ANKRD33, RORC, CIDEA, CSF3R, CHP2, SEPTIN12, FZD1, NTSR2, PRAF2, RLIG1, IL11, SFXN3, CFAP47, PDZRN3, DAB1,
MEIS1, LARS2, ANO4, LITAF, PLA2G4A, FRMD4A, HAO2, PCYT1B, NRG3, ATN1, NBEA, PCLO, SPICE1, AHDC1, CORO1A, VMAC, ZNF446, CA14, CHST15, LYRM7, NUP88, MMD2, SCT, PARP8, ERO1B,
RTN4IP1, UFL1, ATG2B, JRK, MCRIP2, SETD2, TBP, DENND4C, DSTN, ANP32E, PNCK, DNAJB5, TMEM164, MAN2B2, ATG10, FRMPD4, PPP2R5E, CCDC77, ESS2, PRPS2, ARPC4, GALNTL6, EMC6, SH3BP5L, CTDP1,
ZBTB43, KATNAL2, TKT, MARCHF1, FAM8A1

Decreased expression (117):
UPK1A, P2RX7, CSTL1, BATF2, SEZ6, TFF3, JAML, NPSR1, C19orf38, ADAMTSL2, PHYHIPL, GNRHR, CLCF1, WNK4, GALNT9, C17orf78, ATP6V0D1, SYTL4, CSP2, MST1, SLC67A1, CARD9, CACNA1I, SLC22A13, AJM1,
NECTIN1, C3AR1, FAM153A, ASIC4, RBM44, C1QL2, IAPP, EDAR, UBE2L5, ABCC9, SPOCK2, TMEM272, C17orf114, TRPM2, BTC, AK9, SEMG1, DYDC1, DGCR6, IRGM, SERPINB4, EBF3, SLC38A3, C2CD4D, GPR61,
HLA-DMB, RASGRP3, SPRED3, UPK1B, ECE2, TSTD1, DNAJC28, ULBP3, VIRMA, RPL10, SLC25A30, CFAP20, UBE2V1, ISG20L2, HSD11B1L, PLK2, GLUL, RELN, RXFP1, RPS21-DT, ATG4A, SMKR1, HHAT, ZNF324B, MAFK,
SREK1, CPA6, NFATC2IP, EDC3, TMEM158, RNH1, DAP, THBS3, EDEM2, TYW5, NDUFAF7, GAR1, CHRNA4, MAFA, MTTP, POLR3F, BAIAP3, ENOPH1, RABAC1, MRPL12, FTL, GFM2, PROCR, XPNPEP1, CRABP1,
TENM2, RFC4, ENPP5, IFT74, LRRC75B, APOE, FCF1, NCAM1, ZNF502, ABHD12, VPS37C, KCNJ14, ATP5PF, OGFOD1, CD37, RTN4, C1orf167
